Organism: Homo sapiens
Source: Enrichr library LINCS L1000 Chem Pert
Set type: genes differentially expressed after treatment with a drug or compound
Resource: https://clue.io/

Up-regulated or higher (11):
RFX1, FBXO9, CTSL, SLC29A1, RNF19A, PLSCR2, RAD50, PLXNA1, EFCAB11, SLC38A6, MARS1

Down-regulated or lower (6):
SPDL1, ADRB3, UBE3B, BBX, DSC3, CTBS

Gene set: CPC015 MCF7 6H-erythrosine sodium-10.0
